Organism: Mus musculus
Source: Enrichr library Drug Perturbations from GEO
Set type: genes differentially expressed after treatment with a drug or compound
Resource: http://www.ncbi.nlm.nih.gov/geo/

Up-regulated or higher (286):
6820431F20Rik, Aars1, Abcc1, Acot7, Acta1, Actr3, Adrm1, Ampd2, Ampd3, Angptl4, Ankrd1, Anxa5, Apex1, Areg, Arhgdia, Asb5, Asns, Atf3, Atf4, Atp2a2, Atp6ap2, Atp6v0b, Atp6v0c, Bag3, Bcat1,
Bhlhe40, Btg2, Bud31, C1qbp, Calr, Canx, Ccl4, Ccl5, Ccn1, Ccng1, Ccnl1, Cct2, Cct3, Cct6a, Cct7, Cd44, Cdv3, Cfl1, Chac1, Chchd2, Chka, Clic4, Clptm1l, Cnbp, Creld2,
Cryab, Csf1, Cstb, Cxcl1, Cyb5r1, Ddit3, Ddx39a, Denr, Derl1, Dnaja1, Dnajb1, Dnajb4, Dnajb9, Dusp1, Dusp6, Eef1a1, Eef1e1, Egr1, Egr2, Eif1, Eif1a, Eif2s2, Eif2s3x, Eif3d, Eif3g,
Eif4a1, Eif4a2, Eif4ebp1, Eif5, Eif5a, Eif6, Eno1b, Erdr1x, Ereg, Errfi1, Esd, Fdps, Fhl1, Flnc, Fos, Fosl1, Fth1, Ftl1, Gadd45a, Gadd45b, Gapdh, Gars1, Gas5, Gclm, Gdf15,
Get3, Ghitm, Gm13363, GM19420, Gm19579, Gm3150, Gm5643, Gm6402, Gm7334, Gnl3, Got1, Gsta1, Gsta4, Gsto1, H3f3b, Hax1, Hbegf, Herpud1, Hk2, Hmga1b, Hmga2, Hmgcs1, Hmox1, Hnrnpc, Hnrnpdl,
Hprt1, Hsd17b12, Hsp90aa1, Hsp90ab1, Hsp90b1, Hspa1b, Hspa5, Hspa8, Hspa9, Hspb1, Hspd1, Hspe1, Hsph1, Iars1, Ier2, Ier3, Ifrd1, Il6, Inhba, Ipo7, Jun, Junb, Klf10, LOC630855, Lonp1,
Lrrc59, Maff, Mak16, Manf, Mapk6, Mdm2, Mif, Mmd, Morf4l2, Msmo1, Mt1, Mt2, Mthfd2, Mtpn, Mybbp1a, Nars1, Ndrg1, Nfe2l1, Nfe2l2, Nfkbia, Nhp2, Nifk, Nme2, Noazfp, Noct,
Myc, Nop14, Nop56, Npm1, Nsfl1c, Nucleolin, Odc1, Oser1, Ostc, P4hb, Pdia3, Pdia4, Pdia6, Pdpn, Pgd, Pgk1, Phgdh, Phlda1, Picalm, Pim3, Plaur, Plin2, Plk2, Pno1, Ppid,
Ppp1r15a, Prdx1, Prdx6, Psat1, Psmb2, Psmb7, Psmd14, Psmd2, Psmd8, Psph, Ptgs2, Rabggtb, Rack1, Rad23b, Ran, Rap1b, Rars1, Rassf1, Rheb, Zfp36, Rnps1, Rpl17-ps10, Rpl39, Rplp0, Rps14,
Rps15a, Rps2, Rps27l, Rps6-ps4, Rrs1, Rsrc2, Sars1, Sat1, Scpep1, Sdf2l1, Sec23b, Sec61a1, Selenok, Selenos, Serp1, Serpinb9g, Serpine1, Serpinh1, Slc20a1, Slc25a33, Slc2a1, Slc35b1, Slc39a7, Slc3a2, Slc7a5,
Slpi, Snhg1, Snhg5, Snhg6, Snu13, Spcs2, Sqstm1, Srm, Srp54a, Srsf2, Srsf5, Ssr3, Syvn1, Tars1, Tgif1, Timm23, Tmed2, Tmed5, Tmed9, Tmem39a, Tnfaip2, Tnfrsf12a, Tomm20, Txnrd1, Ubb-ps,
Ubc, Ube2n, Uso1, Vasn, Vcp, Wsb1, Xbp1, Ywhag, Zfand2a, Zfand5, Zfp36l2

Down-regulated or lower (314):
Ablim1, Abracl, Acta2, Actg1, Adcy7, Akr1b1, Anapc5, Ank, Anxa1, Anxa8, Ap3s1, Apod, Apol9b, Arhgdib, Atp5f1a, Atp5f1d, Atp5mc3, Atp5me, Atp5mf, Atp5pd, B2m, BC094435, Bgn, Birc5, Bst2,
C1qtnf3, C1ra, C1s1, C2, Cald1, Calm1, Calm2, Cavin2, Cavin4, Cbr2, Ccdc80, Ccl11, Ccl8, Ccni, Cd200, Cd81, Cdk1, Cdk2ap1, Chrna1, Cnn2, Col1a1, Col1a2, Col3a1, Col4a1, Col5a1,
Col5a2, Col6a1, Col6a2, Col6a3, Cox6a1, Cox6b1, Cox6c, Cox7a2, Cpne3, Crip1, Crip2, Crlf1, Crtap, Csrp2, Cst3, Ctnna1, Cxcl5, Cxcl9, Cyp1b1, D17H6S56E-5, Dek, Dynlt1a, Eef1b2, Eif3f, Elob,
Eno3, Ephx1, Ero1a, Ext1, F2r, Fbln2, Fbln5, Fbn1, Fkbp7, Fkbp9, Flna, Fmo1, Fn1, Fndc1, Fstl1, G3bp2, Gas1, Gbp2, Gbp2b, Gbp3, Gbp7, Ghr, Gm10268, Gm10335, Gm10709,
Gm12481, Gm5526, Gm6788, Gnai2, Gng10, Gpc1, Gpx1, Gpx8, Grn, Gsn, H19, H2-T22, H2-T23, H2ac23, H2az1, H2az2, H3f3a, H3f5, Hacd4, Hmgb1, Hmgn1, Hmgn2-ps1, Htra1, Dap, Idh1,
Ifi202b, Ifi211, Ifi27l2a, Ifi44, Ifi47, Ifih1, Ifit1, Ifit2, Ifit3, Ifitm2, Ifitm3, Igfbp5, Igfbp7, Igtp, Iigp1, Inhbb, Irf7, Irgm1, Irgm2, Irs1, Isg15, Islr, Itgb5, Itm2b, Jpt1,
Kxd1, Lamp1, Lgals1, Lgals3bp, Lgals9, LOC100503055, LOC100503721, LOC100504949, Lox, Loxl1, Loxl3, Lrp1, Ltbp2, Ltbp3, Ly6a, Ly6c1, Maged1, Marcks, Mbnl1, Mcm6, Mcm7, Mgp, Mki67, Mmp14, Mmp2,
Mndal, Ms4a4d, Mtch1, Mxra8, Myl4, Myl6, Myl9, Mylpf, Myod1, Ndufa1, Ndufa13, Ndufa6, Ndufb10, Ndufb11, Ndufb7, Ndufb8, Ndufb9, Ndufs2, Nfix, Nid2, Nono, Npc2, Nptn, Oas1a, Oasl2,
Oaz1, Oaz1-ps, Ogn, Olfml3, Oxct1, Paics, Parp12, Parp14, Parp9, Pbk, Pbxip1, Pcna, Pcolce, Pdgfrb, Pebp1, Peg3, Pfkm, Pkig, Plac8, Pnp, Postn, Ppic, Prdx2, Prdx4, Prss23,
Psmb8, Psme1, Psme2, Pttg1, Pmp22, Rcn2, Rnase4, Rnaset2a, Rnf145, Rpa1, Rpl10, Rpl21, Rpl23a, Rpl26, Rpl27a, Rpl28, Rpl31-ps12, Rpl35a, Rpl36, Rpl37a, Rpl37rt, Rpl41, Rplp2, Rps11, Rps12,
Rps15, Rps16-ps2, Rps17, Rps21, Rps26, Rps27rt, Rps29, Rps3a1, Rps4x, Rps5, Rps8, Rpsa, Rrm2, Rtp4, S100a11, S100a16, S100a4, S100a6, Sdc2, Selenop, Serpinb1a, Serpinf1, Sfrp2, Spp1, Sh3bgrl,
Sh3bgrl3, Sh3glb1, Shisa5, Six1, Slc25a4, Slc44a2, Snrpd2, Snx17, Sparc, Stat1, Stk17b, Stmn1, Sumo2, Tagln, Tapbp, Tcf19, Tgtp1, Thbs1, Timp1, Timp2, Tk1, Tmbim6, Tmsb4x, Tnnc2, Tnni1,
Tor3a, Tpm1, Tpm2, Trim30a, Tspan3, Tspo, Tuba1b, Tubb5, Uqcrh, Usp18, Vim, Vkorc1, Wasf2, Wls

Gene set: palmitic acid 985 mouse GSE6766 sample 3553
Study: GSE6766
